Nsd2 Clustered Insulated Domains GSE131651 1
Homo sapiens, Enrichr library RNAseq Automatic GEO Signatures Human

Study: GSE131651
Set type: genes differentially expressed between conditions of a GEO RNA-seq study

Up-regulated or higher (250):
ADCY1, AFAP1L2, AFF2, AK4, ALDH5A1, AMDHD1, AMOTL1, ANKRD18B, ANO4, ANTXR1, ARFGEF3, ARHGAP24, ARHGAP32, ARHGEF11, ARHGEF17, ASB9, ASPH, B3GAT1, B4GALT6, BACE2, BEX3, BMPR2, BTC, C14orf132, CACNA2D1,
CAMK1D, CAP2, CCDC71L, CD276, CDC14B, CDR1, CEMIP2, CHRDL1, CHSY3, CNTN1, CNTN4, COL22A1, COL4A5, CPE, CPNE4, CPVL, CR2, CRIM1, CRISPLD1, CTBP2, CTNNA2, CYP2U1, CYP4V2, DAB2IP, DDAH1,
DHX32, DISC1, DLGAP1, DNAAF11, DOCK1, DOCK5, DOCK8, DOP1B, DPP10, DSP, EFEMP1, EHD3, ELAPOR2, ELOVL7, EML1, ENAH, EPB41L3, EPB41L4B, EPS8, ETV1, EVA1A, EXPH5, EYA4, FAM124A, FAM149A,
FAM234B, FAR2, FGF13, FHL1, FHOD3, FZD8, GABRQ, GALNT12, GALNT14, GALNT17, GALNT18, GAS2L3, GATM, GLI3, GNG12, GNG4, GPC4, GPR160, GRB14, GRIP1, GRK3, GSAP, HACD1, HEBP1, HEG1,
HERC3, HIP1, HS3ST5, HS6ST2, HUNK, IGF2BP2, IGSF3, IL13RA1, IL18R1, IL1RAP, ILDR2, IQCK, ITGA2, ITGA6, JCAD, KBTBD11, KCNB2, KCNQ3, KCNS3, KIAA1217, KLHL13, KLHL29, LAMA3, LAMB1, LARP6,
LATS2, LGI2, LIMA1, LPCAT2, LRATD1, LRP11, LRRIQ1, LYPD6, MAGI1, MAML3, MAOA, MAP2, MAP7, MAST4, MBNL2, MBOAT2, MED12L, MGAT4A, MID1, MPP7, MPPED2, MSRB3, MTCL2, MTURN, MVB12B,
MYO1B, MYO1D, NEDD4L, NEO1, NLGN4X, NTRK3, ODAD2, PAK1, PARD3B, PCDH18, PCOLCE2, PCSK6, PDE10A, PDX1, PJA1, PLCB1, PLEKHA5, PLEKHG1, PMEPA1, PNMA2, PPFIBP1, PRAME, PRDM8, PRKAA2, PRKAR2B,
PRKCQ, PRRG1, PTPN12, PTPN13, PTPN21, PTPN3, RADX, RASGRP1, RASSF8, RBMS2, RECK, REEP1, RETREG1, RHOBTB1, RIMS2, RNF130, RNF150, RNF180, RNF217, RP11-364B14.3, RRAS2, RTL5, RTN1, S100A10, SATB1,
SCAND3, SCRN1, SEMA3C, SGMS2, SH3BP4, SH3GL3, SHTN1, SLC16A10, SLC16A9, SLC4A4, SLC6A15, SLC7A2, SLC9A7, SLCO5A1, SLITRK5, SNX10, SNX9, SOCS2, SPTBN2, STXBP5L, SVIL, SYK, SYNJ2BP, TBC1D4, TBC1D8B,
TBC1D9, TCEA3, TEX14, TEX9, THSD7B, TLCD4, TLN2, TLR4, TMOD2, TNIK, TPD52L1, TRPC1, TRPS1, TSPAN7, TTLL7, TXNRD3, UACA, VAT1L, VCL, WASF3, WLS, YAP1, ZMAT1, ZNF618, ZNF704

Down-regulated or lower (250):
ABCG2, ACAD9, ACBD3, ACOX1, ADA, ADAMTSL5, ADGRE5, ADGRL1, AFMID, ANKRD12, ANXA6, ANXA7, AP1S2, APOBEC3G, APOL1, APPBP2, ARHGAP6, ARL4C, ARL6IP5, ATP5PD, ATP8B2, BCL11B, BCL3, BEST3, BIRC3,
BMP6, BPNT1, BRINP2, BTBD3, BTN2A2, C11orf96, CACNA1A, CADM1, CALR, CAMK2D, CANT1, CAP1, CASP4, CASP6, CBLN2, CBX1, CBX2, CC2D1B, CCDC69, CCNE2, CCR1, CD74, CD82, CDC6, CEP131,
CERKL, CHMP6, CHRNA5, CIITA, CLEC7A, COL5A1, COL6A1, CORO1A, CPED1, CPQ, CRELD2, CRLF2, CSK, CXCR4, CYTH1, DHDDS, DIPK1A, DLL4, DOK4, DPM1, E2F2, EIF4A3, EN2, ENPP6, EPHX1,
EYA2, EZR, F2RL3, FAM241A, FAM53B, FCMR, FERMT3, FEZF1, FIRRM, FLI1, FLYWCH1, FOXK2, FTSJ3, GALNT13, GGA3, GLRB, GMFG, GNA11, GPAT3, GPD2, GPR132, GRB2, GSR, H3-3B, HEY1,
HGF, HIC1, HIVEP3, HLA-DMA, HLA-DPA1, HLA-DPB1, HLA-DQA1, HLA-DRA, HLA-DRB1, HLA-DRB4, HOMER3, HYKK, ICAM1, ICOSLG, IER5, IFNAR2, IL2RG, IRF9, ISG15, ITGAL, JAK3, JCHAIN, JMJD6, KCNK13, KCNMB2,
KCTD2, KHDRBS3, KIAA1549L, KLC2, KLF7, KRT81, L1CAM, LAIR1, LAMP5, LAX1, LBH, LCP1, LEF1, LRRC37A16P, LRRN1, LSP1, MAFG, MANF, MAP3K3, MAP3K8, MAPK11, MATN2, METTL2A, MOB3A, MRPL12,
MRPS7, MTMR12, MYB, MYO1F, NAGK, NAV2, NAXD, NDUFAF8, NFKBIE, NHERF1, NOTCH1, NPLOC4, NQO1, NQO2, NTAN1, NUBP1, NUGGC, NUP85, OLFML2B, OSR2, OTUB2, P2RY10, PDE4DIP, PDGFC, PGLYRP4,
POU2AF1, PPP1R16B, PPP3CC, PRKAR1A, PRMT2, PRPSAP1, PSMC5, PTK2B, PTPN6, PTPN7, PTPRM, QTMAN, RAB37, RAB4A, RBM47, RCSD1, RFFL, RGL1, RNASEH2A, RNF10, RNF19B, RP11-43F13.1, RTCB, RUNX1, SAP30BP,
SATB2, SELENOS, SELENOT, SEPTIN1, SEPTIN9, SERINC5, SH2D2A, SH3BP5, SHMT1, SIRT7, SLC16A3, SLC25A19, SLC25A20, SLC26A11, SLC43A2, SLIT1, SMAP2, SPCS2, SPSB1, SQLE, SRA1, SRP68, ST3GAL5, STAT1, STMN1,
SUB1, SYNDIG1, TACO1, TAP1, TARS3, TDP1, TLL1, TMEM138, TMEM50B, TMPRSS15, TNFAIP3, TNFRSF1B, TPD52, TPMT, TRIM47, UBE2J1, UBE2O, UTS2R, VAV1, VCF1, WDR1, WDR45B, WIPF1, ZDHHC18, ZNF689
